Chlorambucil-0.6 mg/kg in Corn Oil-Rat-Liver-1d
Rattus norvegicus, Enrichr library DrugMatrix

Set type: genes differentially expressed in rat or human cells and tissues after a compound
Resource: https://ntp.niehs.nih.gov/drugmatrix/

Up-regulated or higher (281):
Cyp2c11, Tubb4b, Grm7, Slc10a1, Mrnip, Asxl1, Banf1, Sert1, Slc6a18, RGD1561181, Gars1, Vdr, Chst10, Cisd1, Atad2, Cpn1, Gucy1b2, Selenop, RGD1565157, Pcsk7, Asic3, Rbm8a, Cdc45, Papss1, Serf2,
Timm13, Nlgn2, Psmd13, Dapk1, Zranb3, Ldha, Khk, Atp5po, Pcmtd2, Ppp4r3a, Smco4, Spcs3, Vps51, Smad5, Xirp1, Fetub, Chrna1, Psmb3, Ghdc, Apoa2, Pkd2, Trnt1, Spp2, Baat, Nit2,
Park7, Scn4a, Leng9, Osbpl9, Hspa8, Ncl-ps1, Mcee, Atp5pb, Adh1c, Eif2s1, Mrpl28, Pck1, Crem, Fcna, Adra2b, Lage3, Rnd2, Scp2, Tnfrsf11b, Slc19a2, Slc14a2, Kcna2, Pfdn1, Popdc2, Adprs,
G6pc1, Mtch2, Anapc2, Kcnt1, Pnp, Cox14, Spon2, Apoa1, Isg20l1, Smim14, Cdk1, Pilrb2l2, Hao2, HSD3B, Efnb3, Urah, Rpl32, Mrpl15, Rbm25l1, Atp5mc3, Ap2b1, Psmd4, Tnfrsf9, Gatad2b, Pabir1,
Tmem147, Pon1, Tsku, Slk, Fabp1, Katnbl1, Pkn3, Hrg, Fads1, Rps20, Mgat3, Cib2, Cops9, Adam10, Slc7a9, C18h18orf32, Dpys, Orm1, Rps6, Mif, Numb, Qprt, Prodh1, Bud31, Nme3,
Tcp1, Pip5k1c, Emc6, Abtb2, Cyp2c6, Mrpl42, Gstt3, Vps33b, Apoc1, Naxd, Usp2, Ddx24, Thada, Adra1b, Nptxr, Fabp7, Syt11, Cpb2, Psmd11, Npc2, Laptm4b, Ca3, Ebf1, Mrps5, Serpini2,
Pcna, Capn15, Ssr2, Acly, Rps3a, Gsta2, Timm23, Nradd, Cyp4f6, B3gnt7, Alpk3, Hmga2, C8b, Rrp7a, Tmem50a, Foxa3, Plac8, Ywhag, Mrpl11, Bzw1, Slc17a5, Fbxw5, C4bpb, Hspe1, Septin5,
Tmed7, RGD1309362, Adora1, Abcb11, Npy1r, Tmem256, Babam2, Rpl18, Adtrp, Rps19, Ibsp, Dnajc3, LOC302085, Adora3, Gldc, Psmb10, Araf, Pgap6, Prpsap2, Cyp2c22, Ptpn7, Depp1, Ccng1, Mobp, Plau,
Rarres2, Tmem126a, Peli1, Vipr1, Eif4g2, Tmed10, Kmt2b, Rpl10a, Sdhb, Olig1, Sumo3, Comt, Sh2b1, Dctpp1, Ndufaf8, Tbca, Rab38, Inhbe, Ccr5, Rai14, Musk, Tacr1, Bkgd, Me1, Mbl1,
Naxe, Mapk14, Etf1, Mgst1, Jagn1, Glod5, Slc4a1, Sod1, Ssna1, Ntaq1, Arhgap8, Ppm1f, Perp, Eef1b2, Dusp2, Havcr1, Rcl1, Akr1a1, Faap24, Myd88, S100b, Ndufb11, Flna, Fads2, Slc7a12,
St3gal6, Cd302, Mmp2, Slc25a25, Lrp1, Tnf, Gorasp1, Dpf1, Sdf2l1, Grik5, Sars1, P2rx2, Prdx2, Rbbp7, Nupr1, Anapc11, Serp1, Pld2, Pola2, Mrps12, Dhrs1, Capn9, Stx1b, Polr2i, Zp3,
Atp5mc1, Nrep, Rps10, Rpl23, Rdh11, Mpc1

Down-regulated or lower (319):
Pebp1 Gck Ephx1 Psma2 Alcam Sephs2 Ppif Tst Pecr Mst1 Pttg1ip Bcas2 Nr1h4 Srd5a1 Aadac Tmbim6 Timm10 Akr1c14 Aldh3a2 Adi1 Agt Fbp1 Rps8 Srrm2 Acadm
Ldhal1 Rps15 Cib1 Irak1 Acsl4 Dync1i2 Ece1 Gamt Cdv3l1 Cd63 Cyb5a Vtn Pigr Tmem97 Csad Gstm1 Tmem176a Son Irf2bpl Slc38a3 Stac3 Rpl10 Ip6k1 Hsd17b2 Marchf6
Acads Sts Aspg Furin Apoe Haao Sc5d Ei24 Macrod1 RGD1564906 Mpnd Otc Ltap1 Acadl Tgoln2 Proc Gjb1 Cdh1 Cyp51 Sult2a1 Aldh6a1 Uba2 Atp5f1d Cideb As3mt
Serpina3n Sparc Lcat Nudt4 SULT1C1 Tyrobp Hspa5 Ugp2 Rpl6 Ybx3 Lgals8 Reep6 CES5 Cebpa Ppp1r3c Ppp2r1b Rbp1 Mgat4b Slc22a1 Plbd2 Wbp2 Nipsnap1 Ssx2ip Rdh7 Uqcrh
Acadvl Dus1l Ces1c Pgrmc1 Sult1a1 Yrdc Ugdh Fmo5 Pxmp4 Inpp5b Lamtor2 Idi1 Pon2 Rab11a Egfr Mrfap1 Apcs Serping1 Enpep UGT1A6 Itih3 Puf60 Acss2 Acox1 Chpt1
Nipsnap3a Clta Fasn Ankrd13c Os9 Gckr Abi1 Vdac3 Vegfa Rnase4 Serpind1 Cd74 Glul Rmnd5a P4hb Amacr Ddc Sqor Ftcd Icam1 Hsd17b6 Msmo1 Acsl1 Cbs Tpcn1
Coa5 Gc Eif5 Vps35l Cyp1a2 Ncln Mat1a Klf9 LOC120101643 Osgin1 Map2k5 Tmem14c Pdia3 Dgat2 Csrp1 Tspan31 Pdk2 Mvk Serpina10 Cxcl12 Clu Zfp36l1 Aadat Uqcrc2 Gda
Fth1 Pdcd2 Ybx1 Mrpl41 Tpt1 Sult1e1 Gmppa Hspg2 Cstb Gabarap Masp2 Gnmt G0s2 Mrpl43 Ugt2b15 Hspb8 Sar1b Cldn3 Slc27a2 Cdc50a Rpl29 Urod Gsr Selenow Ldhd
Kmo Pgcka1 Smpd1 Serpina3c Acy1 Nedd8 Degs1 Napa Pmpca Stat3 Nme2 Lipc Bri3 Myh9 Akr1d1 Amfr Slc25a30 Rpsa Atp5f1c Stard10 Grhpr Insyn1 Fbxo9 Mtarc1 Cyp3a23-3a1
Cavin3 Prph Azgp1 C4bpa Arap1 Dcxr Dhtkd1 Carhsp1 Pfdn5 Sds Pdia5 Rita1 Cfi Slco2b1 Decr1 Usp38 Use1 Rpl39 Acaa2 Cyp2e1 Hp C2 Rexo4 Psmb4 Cox19
Wbp1l Alb C5l1 Ubl3 Dmgdh Cyp7a1 Gcgr Fgb Nfe2l2 Pgk1 Cxxc5 Diaph1 Rpl12 Guk1 Zfp260 Avpr1a Gk Mpdu1 Pacc1 Xylb Ahcy Itih4 Grpel1 Trappc6a Gjd2
Pgrmc2 Bsg Cyp3a18 Plg Retsat Churc1 Gbe1 Asgr1 Atp5mc2 Ak3 Pnrc1 Arf5 Hsd3b7 Col18a1 Zc3h15-ps3 Tars1 Lrpprc Slc25a10 Gls2 Pcbp1 Tprg1l Acaa1b Dpp4 Man1a1 Hacl1
LOC120102456 Ang Mgmt Apoa5 Gclm Ethe1 Swi5 Tspan12 Cdc42 Slc22a18 Cd8b Tmem205 Asgr2 Acp2 Pemt Tram1 Cope Rida Cp
